MEN1
Homo sapiens, Harmonizome dataset CM4AI KOLF21J CRISPRi Gene Perturbation Atlas

multiple endocrine neoplasia I. This gene encodes menin, a putative tumor suppressor associated with a syndrome known as multiple endocrine neoplasia type 1. In vitro studies have shown menin is localized to the nucleus, possesses two functional nuclear localization signals, and inhibits transcriptional activation by JunD, however, the function of this protein is not known. Two messages have been detected on northern blots but the larger message has not been characterized. Alternative splicing results in multiple transcript variants. [provided by RefSeq, Oct 2008] (NCBI Entrez Gene Database, 4221)

Set type: gene perturbation
Association: gene-gene perturbation associations by differential expression of gene A following perturbation of gene B
Measurement: gene expression by RNA-seq

Increased expression (315):
EFCAB8, CAPN14, A3GALT2, PSCA, TMEM233, SEC14L3, SIRPG, CXCR2, DNAJC22, ACOT12, SPHK1, GTSF1, MAMLD1, PECAM1, CELF3, KLHL1, AQP7, TNFRSF6B, CXCR4, KNG1, DNAJC5G, GOLGA6B, HRH1, TNFSF15, FAM90A1,
PLEK2, ARSH, THEMIS, COXFA4L2, NLRP9, PARVG, ACY3, PTH1R, HMX1, WNT9B, KLHL10, STOML3, GLYAT, HORMAD1, ABCG5, OR51I2, TMEM121, PCDHB6, AMDHD1, TMEM176A, MSANTD1, KCNK15, AHSG, DCAF4L1, PLA2G1B,
SKOR2, HBA1, CELA3A, NPIPA8, NUDT18, SP5, LGI1, PMCH, LEP, LPO, MS4A14, POSTN, CCDC83, KRTAP13-4, MNX1, CD226, PLXNB3, GPD1, OR4D9, FLYWCH1, DPEP2NB, VN1R1, RSPH4A, SLC1A7, MIOX,
GCSAM, MOV10L1, COX8C, OR10AG1, SAA4, MYH8, MCHR2, GBP6, OR52P1, IHO1, CFAP276, MAJIN, TEX13C, DIPK2B, H3-5, ERVW-1, PCDHGA9, TACR2, NR0B1, S100G, ERAS, FPR3, TBX20, TSSK4, COL20A1,
NAPSA, WDR87, SLC46A3, CD19, RLBP1, OR5H2, KLHL31, CCR9, C1QL3, TLR8, SIM2, GOLGA7B, SLC22A25, CHRD, PTGDR2, CCDC17, SPAM1, TGM7, KCNK7, MUC13, CLEC18C, ERMN, COXFA4L3, PRSS57, DHRS7C,
KLK14, FGR, ITGB3, ANKRD55, TPPP3, DLX5, ODF1, SLC6A13, CD5L, HCLS1, RGS11, OR56A4, LCNL1, HSD17B13, CRYBB2, CLRN1, DGCR6, ADAM7, APOD, FATE1, SLC6A17, NR5A1, LHX3, LPAR5, MEIS2,
OTP, CASQ2, FEV, ABCD2, HLA-DMB, SMPD1, CLCNKB, CCDC170, THEM5, NNMT, TMEM156, ISL1, TMPRSS13, FRMPD1, OPN1MW, MYH7B, HMGB4, KRT13, MOBP, NYX, CSDC2, SLC25A34, FUT3, CAPSL, SLITRK1,
A4GALT, FNDC1, IQCN, GLB1L2, TMED2, SLC7A14, AGFG2, CCBE1, CUL1, IRF2BP2, RAP1GAP2, CXCL17, INHBA, JUND, TPPP, FAM209A, COL7A1, TRIM3, CLEC4A, GALNT17, NCAM1, POLR3F, IRX3, ZFP82, CISD3,
DDX59, PLBD2, CDH12, NOP16, PPP6R1, ABHD3, IQCE, MRFAP1L2, ITPR2, AGO2, C17orf100, PIERCE2, RIN1, LGALS14, TMEM132E, TMEM59L, SMTNL1, ETV7, TOMM20L, TAS2R31, FGF18, ABCC2, ATP1A4, CLEC4G, PNN,
RUNX3, IRF4, MILR1, LOC124903233, C17orf78, LHFPL4, LZTS1, ZEB2, OXT, RAB3A, NUCLEOLIN, OSBPL2, SLC5A12, ASB18, SPOUT1, AJAP1, SHOX2, SYCE3, ZNF251, GLT8D1, LMX1A, SLC6A3, UNC5D, TRIP12, INPPL1,
SEPTIN6, DDX23, NSG2, KIAA1755, TPM2, TNNT1, MMP11, WDR55, MATN4, BTAF1, SAFB, CBLC, NES, NAT14, TLCD3A, CSGALNACT2, SPRY1, H3C4, EDA2R, ZBTB1, MOCS2, FZD8, CENPX, CCNT1, MACROD2,
BORCS6, VAMP3, CBX1, ERBB3, EIF5A, EDA, BST2, ZDHHC18, SELENOW, ZBED11, DAZAP2, CKB, DDB1, MORC3, TUBB3, MAGEF1, TMEM232, BAHCC1, BCL3, PLAT, CFAP92, EVL, VAC14, KANK4, KRT8,
COPB2, PNPLA7, DVL1, SLC25A24, TMCO4, RND2, RNF144A, KIF27, FXR1, CHMP1B, TNFSF13, UBE2I, CACTIN, ACOT2, XYLB

Decreased expression (193):
TBX6, ARG1, PGLYRP1, KLF9, ZNF582, RAD21L1, ZC3HAV1, SDR16C5, GARIN1A, FAM131C, TTLL13, SLC25A41, AMBP, GAGE10, ADTRP, NCF1, MAMDC4, PNPLA1, SH3GL1, EVI2A, SLC67A1, GALNT9, GPR149, CD200R1L, CLUL1,
AZGP1, PCDHGA12, CATSPERZ, ANKRD33, KY, SEMA7A, SLC5A9, PNLDC1, GALNT15, GNB4, REPS2, COQ4, NRG3, PPA2, NUDT14, RAN, RSAD1, TENM3, ZC3H14, WDFY1, HDGFL3, NR6A1, KLC4, NEDD4L, SGPP1,
EXOSC5, MYO18A, WAC, SDHAF2, PRKAG2, SFRP1, OMA1, ZNF491, NRIP2, ZSCAN22, GOLGA6L7, STAR, MUL1, DHCR24, TP63, TMEM35B, RDM1, CCDC112, CCDC91, NIPAL3, GRAMD1B, MLLT3, CARD14, SACK1A, RXFP1,
NR1I2, MEN1, PCDHGA5, CHST7, NMNAT2, PDLIM1, BBC3, AMIGO2, YAE1, CRPPA, H3C14, CCDC47, DCAF12L1, HOGA1, ATP10B, COLGALT2, UGP2, AZIN1, SMCO4, RGL4, APC2, ABRAXAS1, RTP1, FZD7, TENT5A,
CARHSP1, SEMA3F, TNIK, TTC8, UCHL1, CEMIP2, NETO2, DPEP3, CHN1, RUNX1T1, SPATA7, INTS9, COL25A1, PCDH20, TCF24, MROH9, SGK3, KHDRBS1, CD24, TCF7L1, JMY, ELOVL6, NDFIP2, CRABP1, PRKACB,
SKIL, FAM241B, CMAS, NINJ2, NXPH2, ZNF814, ATP6V1G1, CDK17, SPSB4, GLI2, SPIRE1, UNC80, ZNF674, PRR19, RBM11, SEC14L6, OR6A2, PLPPR5, GRM8, COCH, ZSCAN2, CERT1, STAMBPL1, COQ3, BBS4,
MMP9, DIS3, TMEM101, MMUT, FUCA2, TST, TMEM108, VMA12, TUSC2, MFGE8, APLP2, CMBL, PRDX6, H3-3A, ARID1B, ATRNL1, PSME1, RICTOR, PLD5, ZNF7, PRKG2, SEC23A, TSPAN3, SYT1, TGS1,
COQ10A, SLC9D1, SLC25A21, TSPYL5, DNALI1, AGK, ERN2, ISCA1, PDE8A, TMPRSS9, PSD3, MTDH, PM20D2, TNFRSF8, GRIK2, NAV2, PNMA1, MAN2B1
